Organism: Homo sapiens
Source: Enrichr library LINCS L1000 Chem Pert
Set type: genes differentially expressed after treatment with a drug or compound
Resource: https://clue.io/

Up-regulated or higher (72):
KCND3, TRAPPC13, ESR1, ERLIN1, COCH, DTL, CLN3, DHX9, ANKRD12, NOC2L, RNF34, ARHGAP12, CIZ1, AURKA, METTL4, ALDH3A2, RPAP1, HSPH1, TRIM13, MAGOHB, C11orf71, CASKIN2, ADH5, EHD1, BATF,
CYP1A2, GPR22, KIRREL1, MELK, NAXD, IGHM, SLC27A3, PLXNA1, C2CD5, CACYBP, ASRGL1, SNCA, SYK, PTK2B, C5, ATP6V1E1, PRCP, CD81, EP300, KHSRP, GRID2, ERG28, ZNF586, PLXDC1, CPLANE1,
BNC2, CYFIP1, LOC100170939, NOTCH1, INVS, LOXL1, CAT, CCL25, HEMK1, CCR9, CBLL1, CDHR1, ACTL7A, CRY2, DSG2, HESX1, CLTA, CLPX, CBFA2T2, TRPM3, RAD50, TMEM258

Down-regulated or lower (19):
- DLGAP1 (DLG associated protein 1)
- URI1 (URI1 prefoldin like chaperone)
- HMBS (hydroxymethylbilane synthase)
- TMEM97 (transmembrane protein 97)
- NR4A2 (nuclear receptor subfamily 4 group A member 2)
- AKAP13 (A-kinase anchoring protein 13)
- GCAT (glycine C-acetyltransferase)
- ALX3 (ALX homeobox 3)
- ANO10 (anoctamin 10)
- PYGL (glycogen phosphorylase L)
- CACNB2 (calcium voltage-gated channel auxiliary subunit beta 2)
- ASIC2 (acid sensing ion channel subunit 2)
- MTCL1 (microtubule crosslinking factor 1)
- CLINT1 (clathrin interactor 1)
- APBB2 (amyloid beta precursor protein binding family B member 2)
- NPR2 (natriuretic peptide receptor 2)
- KLK8 (kallikrein related peptidase 8)
- CUL9 (cullin 9)
- KNG1 (kininogen 1)

Gene set: CPC013 MCF7 6H-s1011-10.0
